Gene set: GSE233679 12 V 1 NICOTINAMIDE HUMAN
Species: Homo sapiens
Database: Enrichr library RummaGEO DrugPerturbations 2025
Study: GSE233679
Set type: genes differentially expressed after treatment with a drug or compound
Resource: https://rummageo.com/

Up-regulated or higher (348):
ABCA2, ABCC1, ABHD14B, ABI3BP, ACAD11, ACD, ADAMTS2, ADAMTS7, ADAMTSL4, ADARB1, AEBP1, AHCYL1, AK5, AKR1C1, AKR1C2, ALAS1, ALDH3A2, ALDH3B1, AMN1, AMPD3, ANK1, AOX1, AP1G2, AP1S1, APCDD1L,
APLP2, APOL3, ARHGAP23, ARRDC2, B2M, BBS2, BCL6, BDKRB2, BIRC3, BMP1, BRDT, BTAF1, BTG2, C1GALT1C1, C1R, C1S, C22orf23, C3, CADM3, CALU, CCBE1, CCNG1, CD274, CD59, CD68,
CDPF1, CERCAM, CFB, CFLAR, CGREF1, CKAP4, CLIP4, CMBL, CNBP, CNTN6, COG6, COL16A1, COL5A2, COL6A3, CPM, CREG1, CRIM1, CRISPLD2, CRLF1, CSF1, CST3, CUL4B, CXCL10, CYBRD1, DAPP1,
DCAKD, DCN, DGKA, DHRS3, DNAH1, DSE, DTX3L, DUSP5, DYNLT1, EBPL, ECH1, EGR1, EIF4A2, ENDOD1, EPHA2, EPHX1, EPSTI1, ERLEC1, ESM1, EVA1C, F2RL2, FAM114A1, FCGRT, FCHSD1, FGF13,
FKBP10, FKBP9, FN1, FOSL1, FSTL1, FXYD1, GADD45A, GDF15, GLT8D1, GPBP1L1, GPC1, GPRC5A, GRINA, GSDME, GSR, HEG1, HELZ2, HES2, HIF1A, HLA-A, HLA-B, HLA-C, HLA-E, HOMER2, HS3ST3B1,
HSD11B1, HTATIP2, HTRA1, ICAM1, ID1, IFITM2, IFITM3, IGFBP3, IGFBP4, IGFBP5, IGIP, IL13RA1, IL15RA, IL32, IL7R, INHBA, INSC, IRAK2, IRAK3, IRF9, ITFG1, ITGA1, ITGB3, ITPRIP, JAK3,
KBTBD11, KCNAB2, KDELR3, KIRREL3, KLF9, KLHL5, L3HYPDH, LACC1, LAMA2, LAMA4, LAMC2, LARS1, LGALS3BP, LGMN, LMAN1, LMNB2, LOC102724428, LOX, LOXL2, LRP11, LTBR, LXN, LY6E, MAGED1, MAOA,
MAPK8IP3, MEI1, MESP1, METAP2, MFGE8, MGST1, MKNK2, MLPH, MMRN1, MOB3C, MSMO1, MYO1E, NABP1, NBPF10, NBR1, NCOA3, NCOA7, NDEL1, NFATC4, NFE2L3, NFKBIZ, NHERF2, NID1, NQO1, NR1D2,
NRCAM, NT5E, NTN4, NUCB1, OXTR, P2RX5, P3H1, P3H4, P4HA2, PANX2, PAPPA, PAPSS2, PARP14, PCED1A, PCOLCE2, PDE3A, PDE4DIP, PDGFB, PDIA5, PFKM, PFN2, PHF24, PINK1, PIWIL4, PLAT,
PLD3, PLIN2, PLOD2, PLXNA2, PPP3CA, PSMB10, PSME1, PSME2, PSTPIP2, PTGR1, PTGR3, PTPRM, PXDN, PYGB, R3HDM2, RARB, RARG, RASD1, RELB, RGL2, RGMB, RIGI, RNF149, RNF213, RNF44,
RPL28, RPN1, RRAS, RRM2B, RSPH3, S100A6, S1PR3, SAMD9L, SBF2, SC5D, SCARF1, SCRN2, SDC3, SDC4, SEC14L2, SEC22B, SEL1L3, SELENOM, SERHL2, SERPINB6, SERPINB9, SERPINE1, SERPING1, SFTPA2, SGSH,
SHC1, SHC3, SHISA5, SLC14A1, SLC15A3, SLC16A12, SLC25A28, SLC25A37, SLC25A43, SLC38A1, SLC44A2, SLC50A1, SLC6A6, SLC7A11, SMAD4, SPATA18, SPRY4, SRGN, SRPX2, SRXN1, SSPN, STAT2, STMN2, STOM, STXBP1,
SUCLG2, SULF1, TAPBP, TFPI, TFPI2, TGFBI, TGM2, THBS2, TIMP1, TINAGL1, TKT, TMEM129, TMEM42, TMEM50A, TMTC1, TNFRSF21, TNIP1, TRIM14, TRIM22, TRIM25, TRIM5, TRIM56, TRNP1, TRPC1, TSC22D3,
TSKU, TXN2, TXNIP, TXNRD1, UBA7, UBE2H, UBE2L6, UBL4A, UGDH, ULK2, USP20, VASH1, VGF, VGLL3, VMP1, VSIR, VWA5B2, WIPI1, WNK4, WNT2B, WNT5B, ZC3H6, ZFP36L1

Down-regulated or lower (453):
MCM4, VPS72, SND1, STMN1, FAM111B, H3-3B, SPAG5, HSPA9, DEK, XRCC6, DDX39A, EWSR1, FAM13B, CMTM3, CDC45, CDC42EP3, G3BP1, FBL, DHCR24, OSBPL10, PCBP1, KLHL4, FAM120B, GMFB, POLR2A,
CDCA8, NONO, TFDP1, DDA1, ACSL3, SERBP1, EIF4G2, KIF2C, DNTTIP2, SSR1, H3-5, EID1, FBXO5, WEE1, RBMX, IFT88, LSG1, BCLAF1, SLC25A3, RRM1, WNK2, PAF1, EFNB2, NUF2, KIF23,
ARHGAP9, MELK, CDK2AP2, YWHAG, RCC1, SH3BP4, NCAPG2, PMEPA1, PYHIN1, PPP2CA, TARS1, IPO9, KIFC1, HSPH1, NDST1, ILK, ENTPD7, HAPLN1, ADGRL4, PINX1, RUNX1, RRM2, CKAP2L, ACIN1, UGGT1,
EIF6, ARPC1A, FOXM1, TNIK, PLK1, GTF3C5, VIM, SET, PSMD6, RACK1, ETF1, PARP1, SREBF1, ZBED1, SRSF3, RNF40, MRPL15, IQGAP3, MRPL52, PLCL1, BNC2, RSPRY1, HDGF, RAI1, PTX3,
CNIH3, CCT3, HNRNPF, CTR9, MCM8, ALDH9A1, NT5DC2, RACGAP1, DNMT1, SYNPO, ZW10, NCOA5, CDC6, POLD2, TUBB6, MCM5, TMEM237, TOMM40, APLN, PLIN4, CCNB2, UTP14A, UBASH3B, SHMT2, FRMD4A,
TCF12, RALA, CENPO, PSMC3, NIN, SERPINH1, SRSF1, NCBP1, USP21, CEP55, CNN2, PSIP1, TPP2, FAM168B, FUS, GINS2, KRT18, SFXN2, RGS4, GOLPH3L, KIF15, DLGAP5, PTBP1, MCM6, BIRC5,
EDN1, PSMC5, HNRNPL, DHX9, NDUFA5, RAB33B, ASCC3, SLC46A3, CYB5B, WWTR1, LBR, HSPD1, AURKA, UBR7, CEP78, HMGB1, TMEM222, PBRM1, DDX39B, POLE, KIF20B, DOCK9, PLXDC2, CLSPN, SGTA,
OXCT1, TUBB3, C1QBP, ELOA, ADAM19, BUB1, NUP107, SEPTIN11, CALD1, CNN1, UHRF1, MYH10, TCF19, SOX17, DPYSL3, VGLL4, FLRT2, MKI67, ANXA5, CDCA5, CAVIN2, SUPT6H, VOPP1, ATP6V1D, CXADR,
TPX2, RSU1, TOP2A, MYBL2, SF3B4, SLC4A2, SLTM, RNF103-CHMP3, POLE3, PPP6R3, HNRNPH1, DNAJC9, CDC27, PEBP1, SVIP, PLAGL1, ANKRD50, PALM2AKAP2, RBM3, PGP, TUBB4B, HNRNPD, RPL7, LRP6, PHACTR2,
FAAP100, PSMD2, HMGN2, CCT7, PRR11, DDX6, CAVIN1, SYNCRIP, CCNB1, RFWD3, DHFR, LMNB1, YWHAB, DHX15, SMARCA5, CNOT7, PRRX1, CCT6A, MTDH, POTEF, TUBA1A, NCOA1, KTN1, SWAP70, TDG,
PSMA7, AGPS, FEN1, BAG1, THOC5, CDCA3, HEATR1, RPL5, GNAI3, NUCKS1, SRSF2, SPACA7, RAP1B, SRSF9, ATF4, DLG5, HSP90AB1, SEPTIN7, PPP4R1, CAP1, JPT2, EZR, YKT6, CLTA, PRKAG3,
NEK2, GSPT1, KPNB1, PICALM, SHCBP1, HMMR, H2AZ1, CARD10, CHERP, RBM8A, ZDHHC20, UBE2C, BCAT1, GLOD4, RFC5, DDIAS, CCNE2, CCDC137, ACTR3, CANX, TCTA, UTP11, PKN3, LPIN1, BRMS1L,
DPY19L3, LMCD1, CHORDC1, EEF1G, PIMREG, CLN6, NRAS, MAD2L1, NRP1, AURKB, PPIA, KIRREL1, LRIG1, KIF22, CCR3, VCAN, CCNA2, CCT2, MOGAT2, THBS1, LMNB2, GINS4, GLCE, IFT56, GJA5,
APEX1, L3MBTL4, ASPM, KPNA2, UACA, LOC102724560, CSE1L, AMIGO2, NDC80, MYADM, ECD, UBB, CDC20, ATP13A2, CRACR2A, GLIPR1, CALM3, KRT8, SPHK2, RPL23, TROAP, SF3A1, SAE1, BZW1, THOP1,
NCAPG, NREP, PKMYT1, INCENP, MTA2, NCOA4, BDH1, RAN, SPC25, PRKDC, SLC20A1, SMIM10L1, ZBTB2, ACAA1, CALM1, NCAPH, NES, FRMD6, WLS, EIF5AL1, PAPOLA, HNRNPA3, SMC4, TACC3, AP1B1,
KIF11, ARHGAP11A, CENPN, MCM3, GTF3A, DAB2IP, PLK4, GTSE1, SLC25A21, ADPGK, SH3TC1, SMC1A, EXOSC2, R3HCC1, NASP, PCNT, PRICKLE2, UPF2, TSHZ3, AMOTL1, DNAJC7, MCM7, CENPF, SLC26A2, IFRD2,
CAMK4, CD2BP2, KCTD10, TUBA1C, E2F7, GTF3C2, WDHD1, H2AX, SGO2, TRA2B, TERF1, EIF4EBP2, TPM3, HNRNPA2B1, TMEM248, TMPO, PITPNB, BRCC3, SRRT, SEC61A1, TCP1, NTM, ZGRF1, TFRC, UBE2J2,
LPCAT2, CDH2, SUPT16H, PTPRB, KHDRBS1, PSMD14, PTMA, TACC1, GLE1, ANP32E, ZFHX4, L3MBTL2, EIF5, TSLIG3B, NHSL1, PRPF4, OXA1L, CCT5, ANLN, SFRP4, AAK1, SCN1A, ZYX, CAV1, NETO2,
RBM14-RBM4, HNRNPM, RPS20
